Organism: Homo sapiens
Source: Enrichr library LINCS L1000 Chem Pert
Set type: genes differentially expressed after treatment with a drug or compound
Resource: https://clue.io/

Up-regulated or higher (48):
CENPA PDLIM1 AKR1C2 APOE CLDN8 GPATCH2L DYNLT1 NOSIP EXT2 ATP11B RASGRF1 CD81 CCDC144A CHEK1 LDB3 EFNB1 CHIC2 DYNLL1 CDC14B ADH5 B9D2 ADAR ECHS1 TFDP1 STAT5B
LSM14A BCAT1 BUB1 DYRK1B CCL19 CIC DUT ADAMTS7 MNAT1 ANKRD12 CENPS ATF7IP CCR1 EN2 BABAM2 DAXX PLS1 FN1 RETREG2 EDEM3 DPYD KLHDC2 CFH

Down-regulated or lower (47):
AKT1, ALDH18A1, ANAPC5, ANXA2P3, APRT, ATP6V1E1, C6orf62, CAPNS1, CCNH, CD24, CDKN2D, CHRNA2, CLK2, CNOT4, COIL, COX6B1, DCAF11, DUSP3, ELP1, ESR1, FKBP1A, FZR1, HGF, HOXD3, HSPA1A,
IFT122, IL27RA, LHCGR, MAPRE3, NR4A1, NR4A3, NRCAM, PHC1, PLXNB2, PRDM2, PRKACA, PSMG1, REEP5, SHB, SIGLEC8, SMNDC1, SPICE1, SPTAN1, STK17A, TGFBR2, TPD52L2, TRAPPC13

Gene list: CPC014 VCAP 24H-gr-108-10.0
